# Genes Down-Regulated In Corpus Callosum Of BN Vs WT Mice PMID31015293

Organism: Homo sapiens
Source: Enrichr library HDSigDB Human 2021
Set type: gene signatures collected for Huntington's disease research
Resource: https://www.hdinhd.org/

Genes (21):
LIN7B PTTG2 RPS2 CACNA1C MICOS10 SHOX2 RNASET2 FAM163B STX1A RPLP2 CCT3 GNG13 PDE4DIP INPP5E SEPTIN5 CCDC136 PTTG3P ADCY1 THSD7A PTTG1 C1QTNF4

Study: PMID:31015293
